# CPC004 HA1E 6H-sirolimus-10.0

Organism: Homo sapiens
Source: Enrichr library LINCS L1000 Chem Pert
Set type: genes differentially expressed after treatment with a drug or compound
Resource: https://clue.io/

Up-regulated or higher (43):
- AASS (aminoadipate-semialdehyde synthase)
- ACO2 (aconitase 2)
- APOE (apolipoprotein E)
- ARHGAP12 (Rho GTPase activating protein 12)
- ATF2 (activating transcription factor 2)
- BAZ2A (bromodomain adjacent to zinc finger domain 2A)
- C2CD5 (C2 calcium dependent domain containing 5)
- C5 (complement C5)
- CDHR1 (cadherin related family member 1)
- CLCNKB (chloride voltage-gated channel Kb)
- CRTAP (cartilage associated protein)
- CTNNAL1 (catenin alpha like 1)
- CYP2W1 (cytochrome P450 family 2 subfamily W member 1)
- DICER1 (dicer 1, ribonuclease III)
- ECD (ecdysoneless cell cycle regulator)
- ELK4 (ETS transcription factor ELK4)
- ENTREP3 (endosomal transmembrane epsin interactor 3)
- ERG (ETS transcription factor ERG)
- ERLIN1 (ER lipid raft associated 1)
- FOXC2 (forkhead box C2)
- GBE1 (1,4-alpha-glucan branching enzyme 1)
- GNAO1 (G protein subunit alpha o1)
- GNG5 (G protein subunit gamma 5)
- GPR22 (G protein-coupled receptor 22)
- HEMK1 (HemK methyltransferase 1, mitochondrial release factors N(5)-glutamine)
- HSPH1 (heat shock protein family H (Hsp110) member 1)
- IFI44L (interferon induced protein 44 like)
- IGHM (immunoglobulin heavy constant mu)
- IL16 (interleukin 16)
- IL27RA (interleukin 27 receptor subunit alpha)
- KDM3A (lysine demethylase 3A)
- LSM14A (LSM14A mRNA processing body assembly factor)
- MARS1 (methionyl-tRNA synthetase 1)
- MLF1 (myeloid leukemia factor 1)
- NR0B1 (nuclear receptor subfamily 0 group B member 1)
- PPIA (peptidylprolyl isomerase A)
- PTK2B (protein tyrosine kinase 2 beta)
- SRGN (serglycin)
- SYNGR3 (synaptogyrin 3)
- TBC1D1 (TBC1 domain family member 1)
- TRIM13 (tripartite motif containing 13)
- WIPI1 (WD repeat domain, phosphoinositide interacting 1)
- XK (X-linked Kx blood group antigen, Kell and VPS13A binding protein)

Down-regulated or lower (39):
- ABCA5 (ATP binding cassette subfamily A member 5)
- ABCA6 (ATP binding cassette subfamily A member 6)
- ADK (adenosine kinase)
- AHNAK (AHNAK nucleoprotein)
- AKR1C1 (aldo-keto reductase family 1 member C1)
- ALDH3B1 (aldehyde dehydrogenase 3 family member B1)
- ANKRA2 (ankyrin repeat family A member 2)
- APMAP (adipocyte plasma membrane associated protein)
- AQP1 (aquaporin 1 (Colton blood group))
- ARHGAP25 (Rho GTPase activating protein 25)
- ARID5B (AT-rich interaction domain 5B)
- ASS1 (argininosuccinate synthase 1)
- ATXN10 (ataxin 10)
- BATF (basic leucine zipper ATF-like transcription factor)
- BCL7A (BAF chromatin remodeling complex subunit BCL7A)
- BZW1 (basic leucine zipper and W2 domains 1)
- C6orf62 (chromosome 6 open reading frame 62)
- CA12 (carbonic anhydrase 12)
- CCDC33 (coiled-coil domain containing 33)
- CCDC40 (coiled-coil domain 40 molecular ruler complex subunit)
- CLCN7 (Cl-/H+ antiporter 7)
- CLDN7 (claudin 7)
- CTTN (cortactin)
- DLK2 (delta like non-canonical Notch ligand 2)
- DPYD (dihydropyrimidine dehydrogenase)
- ERN1 (endoplasmic reticulum to nucleus signaling 1)
- FGFR2 (fibroblast growth factor receptor 2)
- FZD7 (frizzled class receptor 7)
- GNA15 (G protein subunit alpha 15)
- GRN (granulin precursor)
- HLA-DRA (major histocompatibility complex, class II, DR alpha)
- KLHL9 (kelch like family member 9)
- LDAH (lipid droplet associated hydrolase)
- LHCGR (luteinizing hormone/choriogonadotropin receptor)
- NOP14-AS1 (NOP14 antisense RNA 1)
- PLEKHM1 (pleckstrin homology and RUN domain containing M1)
- RPP38 (ribonuclease P/MRP subunit p38)
- TMEM230 (transmembrane protein 230)
- XBP1 (X-box binding protein 1)
